Organism: Homo sapiens
Source: Harmonizome dataset Tahoe Therapeutics Tahoe 100M Perturbation Atlas
Set type: drug perturbation
Association: gene-drug perturbation associations by differential expression of gene following drug perturbation
Measurement: gene expression by RNA-seq

Increased expression (100):
PLEC, HSP90AB1, PLOD2, CD44, COL6A1, SEPTIN9, MYH9, EEF2, FN1, FNDC3B, HSP90AA1, AHNAK, GBE1, FLNA, DST, FTH1, ASPH, HIVEP2, SPTBN1, CRIM1, ITGA2, P4HB, VEGFA, MAP1B, SERPINE1,
NDRG1, TAC4, STC1, SFTPA2, MSN, KCNMA1, COL6A3, NAV1, NPM1, COL5A1, PDIA4, CXCL8, FOSB, YWHAZ, RRM2, PTPRM, MCL1, HSP90B1, FAM13A, UACA, BNIP3L, COL6A2, EEF1A1, P4HA1, ENO1,
ERRFI1, GNPDA1, LOC112694756, TNS1, CALR, SLC2A3, SMAD3, CAPRIN2, PFKFB4, PDIA6, FLNB, DCBLD2, NR3C1, ATXN1, HSPA8, ZBTB38, INTS6, TNIP1, PFKFB3, MPRIP, UBA6, PABPC1, ATP2B1, YBX1, LDHA,
SPTAN1, PPP1R15A, RCOR1, RUNX1, MAP4K4, PRKDC, HNRNPA2B1, GOLGB1, ANXA2, TGFB1, EMP1, TEAD1, NAV2, ERO1A, DSTN, PKM, PRKCA, CTNNA1, HSPD1, TPM3, HOOK2, WWOX, RPS6, IGFBP3, CDCP1

Decreased expression (100):
- VIM (vimentin)
- TMSB10 (thymosin beta 10)
- IGF2 (insulin like growth factor 2)
- CDH13 (cadherin 13)
- TPT1 (tumor protein, translationally-controlled 1)
- LAMB3 (laminin subunit beta 3)
- MYL12A (myosin light chain 12A)
- MT2A (metallothionein 2A)
- TENM2 (teneurin transmembrane protein 2)
- CAVIN1 (caveolae associated protein 1)
- EGR1 (early growth response 1)
- ACTG1 (actin gamma 1)
- PTMA (prothymosin alpha)
- COL1A1 (collagen type I alpha 1 chain)
- RPL35A (ribosomal protein L35a)
- CALM1 (calmodulin 1)
- RAI14 (retinoic acid induced 14)
- ZMYND8 (zinc finger MYND-type containing 8)
- GAPDH (glyceraldehyde-3-phosphate dehydrogenase)
- APBB2 (amyloid beta precursor protein binding family B member 2)
- RTN4 (reticulon 4)
- RRBP1 (ribosome binding protein 1)
- GNAS (GNAS complex locus)
- SLC25A36 (solute carrier family 25 member 36)
- IL1RAPL1 (interleukin 1 receptor accessory protein like 1)
- PTPN12 (protein tyrosine phosphatase non-receptor type 12)
- CLMP (CXADR like cell adhesion molecule)
- WSB1 (WD repeat and SOCS box containing 1)
- BTG1 (BTG anti-proliferation factor 1)
- MT1X (metallothionein 1X)
- PRSS23 (serine protease 23)
- MYL12B (myosin light chain 12B)
- KPNB1 (karyopherin subunit beta 1)
- RPLP1 (ribosomal protein lateral stalk subunit P1)
- RPS19 (ribosomal protein S19)
- INHBA (inhibin subunit beta A)
- RAB7A (RAB7A, member RAS oncogene family)
- FTL (ferritin light chain)
- RFX8 (regulatory factor X8)
- FMN1 (formin 1)
- RBM25 (RNA binding motif protein 25)
- RASSF8 (Ras association domain family member 8)
- EIF1 (eukaryotic translation initiation factor 1)
- RPS24 (ribosomal protein S24)
- ITPR2 (inositol 1,4,5-trisphosphate receptor type 2)
- VASP (vasodilator stimulated phosphoprotein)
- SMURF2 (SMAD specific E3 ubiquitin protein ligase 2)
- WDFY2 (WD repeat and FYVE domain containing 2)
- SAMD3 (sterile alpha motif domain containing 3)
- PLAUR (plasminogen activator, urokinase receptor)
- SPRY4 (sprouty RTK signaling antagonist 4)
- TMEM165 (transmembrane protein 165)
- IGFBP4 (insulin like growth factor binding protein 4)
- RPLP2 (ribosomal protein lateral stalk subunit P2)
- NAMPT (nicotinamide phosphoribosyltransferase)
- ERGIC1 (endoplasmic reticulum-golgi intermediate compartment 1)
- RPL38 (ribosomal protein L38)
- RAD21 (RAD21 cohesin complex component)
- MON2 (MON2 regulator of endosome-to-Golgi trafficking)
- RASA3 (RAS p21 protein activator 3)
- ADAMTS12 (ADAM metallopeptidase with thrombospondin type 1 motif 12)
- POLR2A (RNA polymerase II subunit A)
- BASP1 (brain abundant membrane attached signal protein 1)
- THBS2 (thrombospondin 2)
- SPARC (secreted protein acidic and cysteine rich)
- LOX (lysyl oxidase)
- TUBB6 (tubulin beta 6 class V)
- TMEM87A (transmembrane protein 87A)
- ANTXR2 (ANTXR cell adhesion molecule 2)
- TPM1 (tropomyosin 1)
- KHDRBS1 (KH RNA binding domain containing, signal transduction associated 1)
- RIN2 (Ras and Rab interactor 2)
- CCDC91 (coiled-coil domain containing 91)
- TNNC1 (troponin C1, slow skeletal and cardiac type)
- RPL30 (ribosomal protein L30)
- OSMR (oncostatin M receptor)
- RPL34 (ribosomal protein L34)
- HSPA5 (heat shock protein family A (Hsp70) member 5)
- RPS13 (ribosomal protein S13)
- RPS21 (ribosomal protein S21)
- PTPN1 (protein tyrosine phosphatase non-receptor type 1)
- HIF1A (hypoxia inducible factor 1 subunit alpha)
- SCD (stearoyl-CoA desaturase)
- ZBTB20 (zinc finger and BTB domain containing 20)
- DNER (delta/notch like EGF repeat containing)
- URI1 (URI1 prefoldin like chaperone)
- MARCKS (myristoylated alanine rich protein kinase C substrate)
- KIF18B (kinesin family member 18B)
- TM9SF3 (transmembrane 9 superfamily member 3)
- RASGRF2 (Ras protein specific guanine nucleotide releasing factor 2)
- RPL23 (ribosomal protein L23)
- SEC63 (SEC63 protein translocation regulator)
- NAV3 (neuron navigator 3)
- TRPS1 (transcriptional repressor GATA binding 1)
- ADAMTS6 (ADAM metallopeptidase with thrombospondin type 1 motif 6)
- TMEM263 (transmembrane protein 263)
- RPS29 (ribosomal protein S29)
- TGFBR2 (transforming growth factor beta receptor 2)
- TPM4 (tropomyosin 4)
- TCF25 (TCF25 ribosome quality control complex subunit)

Gene list: Oleic acid_HOP62
Oleic acid perturbation in HOP62 cell line (Tahoe Therapeutics)
